Set: BRD-K05804044_AZ-628_HA1E_24_h_3.33_um
Species: Homo sapiens
Database: Harmonizome dataset LINCS L1000 CMAP Signatures of Differentially Expressed Genes for Small Molecules
Set type: small molecule perturbation
Association: gene-small molecule associations by differential expression of gene following small molecule perturbation
Measurement: gene expression by L1000 assay

Increased expression (67):
- GADD45B (growth arrest and DNA damage inducible beta)
- MB (myoglobin)
- 1060P11.3
- LAMP3 (lysosome associated membrane protein 3)
- STK38L (serine/threonine kinase 38 like)
- HSPB7 (heat shock protein family B (small) member 7)
- ROBO1 (roundabout guidance receptor 1)
- TACC1 (transforming acidic coiled-coil containing protein 1)
- PDLIM5 (PDZ and LIM domain 5)
- CRYAB (crystallin alpha B)
- ALCAM (activated leukocyte cell adhesion molecule)
- HERPUD1 (homocysteine inducible ER protein with ubiquitin like domain 1)
- CCR7 (C-C motif chemokine receptor 7)
- GBP1 (guanylate binding protein 1)
- PIP5K1B (phosphatidylinositol-4-phosphate 5-kinase type 1 beta)
- PEG10 (paternally expressed 10)
- TSPAN7 (tetraspanin 7)
- PON2 (paraoxonase 2)
- XIST (X inactive specific transcript)
- ANO10 (anoctamin 10)
- CLDN10 (claudin 10)
- CBR3 (carbonyl reductase 3)
- CRIP1 (cysteine rich protein 1)
- KRT14 (keratin 14)
- UCHL1 (ubiquitin C-terminal hydrolase L1)
- ELF5 (E74 like ETS transcription factor 5)
- HSD17B11 (hydroxysteroid 17-beta dehydrogenase 11)
- PALLD (palladin, cytoskeletal associated protein)
- CX3CR1 (C-X3-C motif chemokine receptor 1)
- NEDD9 (neural precursor cell expressed, developmentally down-regulated 9)
- LMCD1 (LIM and cysteine rich domains 1)
- LYZ (lysozyme)
- MYBPC1 (myosin binding protein C1)
- HOPX (HOP homeobox)
- HSPB1 (heat shock protein family B (small) member 1)
- CFLAR (CASP8 and FADD like apoptosis regulator)
- HSPB8 (heat shock protein family B (small) member 8)
- TMOD1 (tropomodulin 1)
- SGCE (sarcoglycan epsilon)
- YWHAH (tyrosine 3-monooxygenase/tryptophan 5-monooxygenase activation protein eta)
- METRN (meteorin, glial cell differentiation regulator)
- DENND5A (DENN domain containing 5A)
- STAT1 (signal transducer and activator of transcription 1)
- CEMIP (cell migration inducing hyaluronidase 1)
- RGS4 (regulator of G protein signaling 4)
- DLK1 (delta like non-canonical Notch ligand 1)
- DHRS7 (dehydrogenase/reductase 7)
- CD59 (CD59 molecule (CD59 blood group))
- KIF2C (kinesin family member 2C)
- TNFAIP3 (TNF alpha induced protein 3)
- SRGN (serglycin)
- KRT7 (keratin 7)
- EGF (epidermal growth factor)
- GADD45A (growth arrest and DNA damage inducible alpha)
- ITGAV (integrin subunit alpha V)
- SULF1 (sulfatase 1)
- CD24 (CD24 molecule)
- ADAM12 (ADAM metallopeptidase domain 12)
- MGST3 (microsomal glutathione S-transferase 3)
- RELB (RELB proto-oncogene, NF-kB subunit)
- BAMBI (BMP and activin membrane bound inhibitor)
- SLC1A4 (solute carrier family 1 member 4)
- NFKBIA (NFKB inhibitor alpha)
- TCIM (transcriptional and immune response regulator)
- CXCL12 (C-X-C motif chemokine ligand 12)
- EDN1 (endothelin 1)
- GLS (glutaminase)

Decreased expression (24):
- CD163 (CD163 molecule)
- CP (ceruloplasmin)
- CRABP2 (cellular retinoic acid binding protein 2)
- CXADR (CXADR cell adhesion molecule)
- CXCL1 (C-X-C motif chemokine ligand 1)
- CXCL14 (C-X-C motif chemokine ligand 14)
- DUSP6 (dual specificity phosphatase 6)
- F3 (coagulation factor III, tissue factor)
- FOSL1 (FOS like 1, AP-1 transcription factor subunit)
- GPR37 (G protein-coupled receptor 37)
- GPX3 (glutathione peroxidase 3)
- HMGA2 (high mobility group AT-hook 2)
- HMOX1 (heme oxygenase 1)
- ID1 (inhibitor of DNA binding 1)
- IGFBP1 (insulin like growth factor binding protein 1)
- KLK5 (kallikrein related peptidase 5)
- MMP9 (matrix metallopeptidase 9)
- NRN1 (neuritin 1)
- PDGFD (platelet derived growth factor D)
- PTGS1 (prostaglandin-endoperoxide synthase 1)
- RNF167 (ring finger protein 167)
- TFPI2 (tissue factor pathway inhibitor 2)
- VNN1 (vanin 1)
- ZNF91 (zinc finger protein 91)
